# Budesonide_NCI-H2347

Organism: Homo sapiens
Source: Harmonizome dataset Tahoe Therapeutics Tahoe 100M Perturbation Atlas
Set type: drug perturbation
Association: gene-drug perturbation associations by differential expression of gene following drug perturbation
Measurement: gene expression by RNA-seq

Budesonide perturbation in NCI-H2347 cell line (Tahoe Therapeutics)

Increased expression (100):
- AHNAK (AHNAK nucleoprotein)
- FKBP5 (FKBP prolyl isomerase 5)
- HOMER2 (homer scaffold protein 2)
- LPP (LIM domain containing preferred translocation partner in lipoma)
- ERRFI1 (ERBB receptor feedback inhibitor 1)
- POTEF (POTE ankyrin domain family member F)
- TMSB10 (thymosin beta 10)
- FLNB (filamin B)
- TOP1 (DNA topoisomerase I)
- HSP90B1 (heat shock protein 90 beta family member 1)
- TANC2 (tetratricopeptide repeat, ankyrin repeat and coiled-coil containing 2)
- SSBP2 (single stranded DNA binding protein 2)
- P4HA1 (prolyl 4-hydroxylase subunit alpha 1)
- ESYT2 (extended synaptotagmin 2)
- MT2A (metallothionein 2A)
- PHLDB2 (pleckstrin homology like domain family B member 2)
- ELL2 (elongation factor for RNA polymerase II 2)
- PLEC (plectin)
- ZBTB20 (zinc finger and BTB domain containing 20)
- EFNA5 (ephrin A5)
- WSB1 (WD repeat and SOCS box containing 1)
- SIPA1L1 (signal induced proliferation associated 1 like 1)
- EPS8 (EGFR pathway substrate 8, signaling adaptor)
- FGD4 (FYVE, RhoGEF and PH domain containing 4)
- BASP1 (brain abundant membrane attached signal protein 1)
- ACTG1 (actin gamma 1)
- GFPT1 (glutamine--fructose-6-phosphate transaminase 1)
- SGPP2 (sphingosine-1-phosphate phosphatase 2)
- JARID2 (jumonji and AT-rich interaction domain containing 2)
- FCHO2 (FCH and mu domain containing endocytic adaptor 2)
- ATP2B4 (ATPase plasma membrane Ca2+ transporting 4)
- NEDD4L (NEDD4 like E3 ubiquitin protein ligase)
- NIBAN2 (niban apoptosis regulator 2)
- NEBL (nebulette)
- PYGB (glycogen phosphorylase B)
- LAMB3 (laminin subunit beta 3)
- MMAB (metabolism of cobalamin associated B)
- PTPN12 (protein tyrosine phosphatase non-receptor type 12)
- ASAP1 (ArfGAP with SH3 domain, ankyrin repeat and PH domain 1)
- LHFPL2 (LHFPL tetraspan subfamily member 2)
- UGP2 (UDP-glucose pyrophosphorylase 2)
- KRT7 (keratin 7)
- GBE1 (1,4-alpha-glucan branching enzyme 1)
- COL6A1 (collagen type VI alpha 1 chain)
- S100A10 (S100 calcium binding protein A10)
- TSC22D3 (TSC22 domain family member 3)
- EGFR (epidermal growth factor receptor)
- AKAP13 (A-kinase anchoring protein 13)
- SACK1A (scaffolding CK1 anchoring protein A)
- ACSL1 (acyl-CoA synthetase long chain family member 1)
- KRT8 (keratin 8)
- YAP1 (Yes1 associated transcriptional regulator)
- IFI27 (interferon alpha inducible protein 27)
- SDC4 (syndecan 4)
- IL6ST (interleukin 6 cytokine family signal transducer)
- DPP4 (dipeptidyl peptidase 4)
- BIRC3 (baculoviral IAP repeat containing 3)
- CTBP2 (C-terminal binding protein 2)
- NUMB (NUMB endocytic adaptor protein)
- MACF1 (microtubule actin crosslinking factor 1)
- BCL2L1 (BCL2 like 1)
- MBNL1 (muscleblind like splicing regulator 1)
- DOCK5 (dedicator of cytokinesis 5)
- TFCP2L1 (transcription factor CP2 like 1)
- GAPDH (glyceraldehyde-3-phosphate dehydrogenase)
- ATP1A4 (ATPase Na+/K+ transporting subunit alpha 4)
- PTPRF (protein tyrosine phosphatase receptor type F)
- STAT3 (signal transducer and activator of transcription 3)
- FLNA (filamin A)
- MYO10 (myosin X)
- TGFBR2 (transforming growth factor beta receptor 2)
- HPCAL1 (hippocalcin like 1)
- STAT1 (signal transducer and activator of transcription 1)
- DSPP (dentin sialophosphoprotein)
- EREG (epiregulin)
- KRT18 (keratin 18)
- TXNIP (thioredoxin interacting protein)
- AHNAK2 (AHNAK nucleoprotein 2)
- SRRM2 (serine/arginine repetitive matrix 2)
- JUP (junction plakoglobin)
- MUC1 (mucin 1, cell surface associated)
- JAK1 (Janus kinase 1)
- AP3B1 (adaptor related protein complex 3 subunit beta 1)
- KMT2C (lysine methyltransferase 2C)
- SLC16A3 (solute carrier family 16 member 3)
- RAD51B (RAD51 paralog B)
- ZFAND3 (zinc finger AN1-type containing 3)
- RCOR1 (REST corepressor 1)
- UBE2E1 (ubiquitin conjugating enzyme E2 E1)
- SRPK2 (SRSF protein kinase 2)
- TNRC6B (trinucleotide repeat containing adaptor 6B)
- HDLBP (high density lipoprotein binding protein)
- GOLGB1 (golgin B1)
- TGFBI (transforming growth factor beta induced)
- LARP1 (La ribonucleoprotein 1, translational regulator)
- ENO1 (enolase 1)
- DIP2C (DIP2 acetate--CoA ligase C (putative))
- MKNK2 (MAPK interacting serine/threonine kinase 2)
- AGAP1 (ArfGAP with GTPase domain, ankyrin repeat and PH domain 1)
- FHIT (fragile histidine triad diadenosine triphosphatase)

Decreased expression (100):
- ASPH (aspartate beta-hydroxylase)
- DCBLD2 (discoidin, CUB and LCCL domain containing 2)
- ITGA2 (integrin subunit alpha 2)
- HSP90AA1 (heat shock protein 90 alpha family class A member 1)
- ERO1A (endoplasmic reticulum oxidoreductase 1 alpha)
- HMGA1 (high mobility group AT-hook 1)
- TM4SF1 (transmembrane 4 L six family member 1)
- ALCAM (activated leukocyte cell adhesion molecule)
- YWHAZ (tyrosine 3-monooxygenase/tryptophan 5-monooxygenase activation protein zeta)
- FAM3C (FAM3 metabolism regulating signaling molecule C)
- SEMA3A (semaphorin 3A)
- ATP1B1 (ATPase Na+/K+ transporting subunit beta 1)
- MAL2 (mal, T cell differentiation protein 2)
- CALM2 (calmodulin 2)
- LAMC2 (laminin subunit gamma 2)
- S100A6 (S100 calcium binding protein A6)
- PLAU (plasminogen activator, urokinase)
- CAPN2 (calpain 2)
- DTNA (dystrobrevin alpha)
- GPRC5A (G protein-coupled receptor class C group 5 member A)
- SLC5A3 (solute carrier family 5 member 3)
- TMSB4X (thymosin beta 4 X-linked)
- NFKBIA (NFKB inhibitor alpha)
- TOP2A (DNA topoisomerase II alpha)
- SAMD4A (sterile alpha motif domain containing 4A)
- TBL1XR1 (TBL1X/Y related 1)
- NUCKS1 (nuclear casein kinase and cyclin dependent kinase substrate 1)
- MYO6 (myosin VI)
- FN1 (fibronectin 1)
- HNRNPA2B1 (heterogeneous nuclear ribonucleoprotein A2/B1)
- MAP4K5 (mitogen-activated protein kinase kinase kinase kinase 5)
- CD47 (CD47 molecule)
- IGFBP3 (insulin like growth factor binding protein 3)
- FXR1 (FMR1 autosomal homolog 1)
- PAPOLA (poly(A) polymerase alpha)
- ADAM9 (ADAM metallopeptidase domain 9)
- GRB10 (growth factor receptor bound protein 10)
- NFKB1 (nuclear factor kappa B subunit 1)
- SCD (stearoyl-CoA desaturase)
- RPL35A (ribosomal protein L35a)
- KMT2E (lysine methyltransferase 2E (inactive))
- CD2AP (CD2 associated protein)
- SH3KBP1 (SH3 domain containing kinase binding protein 1)
- NPEPPS (aminopeptidase puromycin sensitive)
- BHLHE40 (basic helix-loop-helix family member e40)
- MACC1 (MET transcriptional regulator MACC1)
- PPARD (peroxisome proliferator activated receptor delta)
- LMO7 (LIM domain 7)
- TACSTD2 (tumor associated calcium signal transducer 2)
- TFG (trafficking from ER to golgi regulator)
- DUSP10 (dual specificity phosphatase 10)
- UBA6 (ubiquitin like modifier activating enzyme 6)
- SCEL (sciellin)
- ARRDC3 (arrestin domain containing 3)
- CD46 (CD46 molecule)
- SLMAP (sarcolemma associated protein)
- CCNL1 (cyclin L1)
- PABPC1 (poly(A) binding protein cytoplasmic 1)
- CPNE8 (copine 8)
- MYO5B (myosin VB)
- CD109 (CD109 molecule)
- SMC4 (structural maintenance of chromosomes 4)
- SLC38A1 (solute carrier family 38 member 1)
- FHIP1A (FHF complex subunit HOOK interacting protein 1A)
- TAF1D (TATA-box binding protein associated factor, RNA polymerase I subunit D)
- MRPS6 (mitochondrial ribosomal protein S6)
- NCEH1 (neutral cholesterol ester hydrolase 1)
- CD44 (CD44 molecule (IN blood group))
- ZFP36L1 (ZFP36 like 1 zinc finger CCCH-type)
- PTP4A2 (protein tyrosine phosphatase 4A2)
- CLIP4 (CAP-Gly domain containing linker protein family member 4)
- ELF3 (E74 like ETS transcription factor 3)
- DSCAM (DS cell adhesion molecule)
- EIF4G2 (eukaryotic translation initiation factor 4 gamma 2)
- PTMA (prothymosin alpha)
- ARHGAP29 (Rho GTPase activating protein 29)
- GLS2 (glutaminase 2)
- EPCAM (epithelial cell adhesion molecule)
- HNRNPA1 (heterogeneous nuclear ribonucleoprotein A1)
- SPAG9 (sperm associated antigen 9)
- ACTR3 (actin related protein 3)
- RBPJ (recombination signal binding protein for immunoglobulin kappa J region)
- CLDN4 (claudin 4)
- FAM162A (family with sequence similarity 162 member A)
- ANXA5 (annexin A5)
- MXD1 (MAX dimerization protein 1)
- RLF (RLF zinc finger)
- UBC (ubiquitin C)
- SH3RF2 (SH3 domain containing ring finger 2)
- GPBP1 (GC-rich promoter binding protein 1)
- TXNRD1 (thioredoxin reductase 1)
- DHX15 (DEAH-box helicase 15)
- ANTXR2 (ANTXR cell adhesion molecule 2)
- HSP90AB1 (heat shock protein 90 alpha family class B member 1)
- MIS18BP1 (MIS18 binding protein 1)
- RIPK2 (receptor interacting serine/threonine kinase 2)
- CXCL3 (C-X-C motif chemokine ligand 3)
- FTL (ferritin light chain)
- ITGB1 (integrin subunit beta 1)
- ANXA2 (annexin A2)
